# GPR119 knockdown 96h A375

Organism: Homo sapiens
Source: Enrichr library L1000 Kinase and GPCR Perturbations
Set type: genes differentially expressed after knockdown, knockout, mutation or overexpression of the named gene
Resource: https://clue.io/

Up-regulated or higher (300):
ABCA2, ABCA4, ACAP1, ACSBG1, ACSL6, ADD2, AFF2, AGGF1, AGK, AGXT, ALDH3A2, ALPK1, ALX3, ANAPC1, ANP32A-IT1, AP1B1, APBA3, AQR, ASB4, ATP6V1H, ATP8B1, AVPR1A, AXIN1, B3GALT2, BAIAP2,
BCL2, BPHL, BRSK2, BTF3, BTN2A3P, CACNA1E, CAMK1, CCDC181, CCDC40, CCNJ, CD22, CD3G, CEP290, CFAP410, CFAP46, CHD2, CHD7, CHRNB4, CLUH, CMKLR2, COL9A1, COLQ, COQ7, COQ8B, CPA1,
CRNKL1, CSN3, CUL2, CYP2D6, CYRIB, DDX47, DGCR6L, DOT1L, DRD3, DRD4, DUSP8, EDA, EFNA2, EFNA5, EMX1, ENGASE, EPB41L5, EPHA5, EPN2, EYA4, F2RL3, FAABTP, FAM215A, FCGR1A, FGD2,
FGF23, FHIT, FKBP6, FLJ42627, FN3K, FOXO4, FUT2, GARNL3, GCNT4, GGA2, GHRHR, GOLGA8G, GPR12, GPR21, GPR3, GPR37L1, GPR75, GRID2, GRPR, H2BC8, H3-4, HAND2-AS1, HCG4, HCG9, HDGFL3,
HES2, HEXA-AS1, HLX, HOXA4, HOXB3, HOXD9, HR44, HRC, HS1BP3, HSBP1, HSF1, HTRA2, IBA57, IFFO1, IFNA16, IFNW1, IFT56, IGF2-AS, IGFBP5, IL25, ISL1, ITGAM, ITGB1, JPH3, KCNB2,
KCNK13, KCNMB3, KCTD13, KIR2DL3, KIR3DL1, KIRREL1, KLHL1, KRT35, LLPH, LOC100093698, LOC100131532, LOC100272216, LOC100287483, LOC100506469, LOC100507164, LOC399491, LRP12, LRP1B, LRRN2, LYVE1, MAGEB4, MAML3, MAP2K5, MAP2K7, MAP3K20,
MAST1, MATN3, METTL2B, METTL5, MGAT5, MLNR, MLXIP, MMADHC, MOG, MRNIP, MRPL19, MTF1, MTRF1L, MYH15, MYL11, MYO16, MYO1D, N4BP2L2-IT2, NAT8B, NDST2, NOL10, NOP16, NOP53, NOTCH1, NOX3,
NPDC1, NR1H2, NR5A1, NRP2, NYX, OR1E1, OR2F1, OR2J2, OR7C1, OTULINL, P2RX5, PABPC4, PAX3, PCDH11Y, PCDHGB5, PDE12, PDPN, PGAM1, PIK3R2, PLEKHF1, PNN, PODNL1, POLL, PPAN, PRDM10,
PRDM12, PRL, PRO2964, PRSS1, PTCD1, PTH, PTPRN2, PYGO1, QRSL1, RAB11FIP1, RACK1, RAD50, RARS2, RGR, RGS12, RIGI, RNF19B, RNF2, RNF40, RPIA, RPL10, RPL15, RPL23AP7, RPL39, RPL5,
RPL7A, RPLP2, RPS13, RPS19, RPS24, RPS4X, RPS6KA6, RXFP3, SAFB, SAFB2, SAMD4A, SAT1, SEMA4F, SEMG2, SEPTIN2, SFRP4, SFSWAP, SLC16A10, SLC6A2, SMOX, SPOUT1, SPTBN5, SREBF1, STAU1, SUGP1,
SUPT20H, SYCE1L, TAF1A, TAF6L, TAF7L, TARS2, TBX1, TESK2, TMEM177, TNFSF11, TNK2, TNNT2, TPSAB1, TRAP1, TRMT1, TTC22, TUB, TWNK, UBE2D1, UFC1, ULK2, UNC45A, URB1, VCPIP1, VGLL1,
VIPR2, VPS37C, VRTN, WBP4, WHR1, WNT1, XDH, XKR8, YEATS2, YTHDC1, YWHAH-AS1, ZC2HC1C, ZFHX2, ZNF135, ZNF154, ZNF292, ZNF407, ZNF574, ZNF576, ZNF675, ZNF696, ZNF780B, ZNF79, ZSCAN9, ZXDB

Down-regulated or lower (300):
SDHB, B4GALT2, ASRGL1, NCKIPSD, ARHGAP12, TPRA1, UBE2N, KIF1C, KIF14, DCAKD, KRT32, SHCBP1, LMAN1, CORO2A, HABP4, NAP1L4, PIN1P1, TMEM14A, MAP1LC3C, RPL13P5, SRRM1, GABPB1, GSK3A, NCBP1, KLHL25,
UCK2, HTR6, AOC2, CDC42EP4, SLC8A2, TIMM23, UQCR10, RALB, NEDD8, PRR7, POU3F3, PRDX6, SIGLEC1, EAPP, CDC42, MTMR4, OGG1, SPDL1, IGF2BP3, OSMR, PRKACG, RNF41, GPD2, MGAT2, BIRC5,
UBE2S, OR1A1, PRKRIP1, HSPA14, SEM1, ADAM10, RGS16, CLSTN1, NUP188, GNG12, CCDC70, LIME1, CLIC4, CDC14B, IQSEC2, SH2B1, GTF2E1, VCP, TUBB4B, SCYL3, RFC5, PDHA2, SPACA1, B2M, TRMO,
YY2, MAGEC2, ANO10, CKAP2, BICRAL, KIR2DS5, ASPH, CDK5RAP2, LOC100499177, LPAL2, IL21R, BLVRA, BRCA2, GPC1, GORASP1, SYT11, FKBP2, COMMD8, OCEL1, SNRNP27, PASK, RSPH14, BABAM2, ERO1A, TNFRSF8,
SUMO1, INTS11, POU6F1, DSG2, NTHL1, INTS5, TMEM109, TACSTD2, DPF2, NCAPG2, GINS2, TUBA1C, ENO2, DNASE2, TBXAS1, ORC2, GABRA6, POLD3, MED21, ADCY10, AHCYL2, CDKL2, GLP1R, FKBP3, EPHB2,
SNX11, MRC2, SORBS3, FRS3, MRE11, AARS1, CLCC1, ERMAP, UBN1, POLR2K, QSER1, C11orf16, CLCN1, ACTL6B, RAD51, UBE2L6, CSRP1, MLH1, PSMB4, IL27RA, SNRPC, MAN1B1, ARNT, ITGB3BP, NDUFAF5,
HSP90B1, BTBD2, RASA1, GOLGA2P5, POLA2, RHOG, FBXL2, HSD17B4, EDEM1, RFC2, ZDHHC6, PPP2R3C, RTL10, PRPF18, HMGB3P1, FIBP, TGFB1, RAD54B, PCYT1B, CORT, RPP30, RPL31, IFT52, KRT37, ZNF428,
UBR7, ASIC2, CYP19A1, CPS1-IT1, CFH, WDFY3, NDUFA7, PIGC, KRTAP1-3, RACGAP1, IRX5, RPL28, RPL32, TMEM258, CENPA, ARHGEF12, SHANK1, MXD3, G3BP2, TECR, QPCTL, METTL18, GSTT4, TMEM214, RPL27A,
LGALS13, FAM182B, DUSP22, CCDC82, PIN1, HFE, ACSM1, ATP13A2, DUSP14, ILK, MAB21L1, ATF6B, API5, RPLP1, CASR, BTN3A1, B3GAT3, ATP6V1G2, PIK3R4, FAM114A2, C6orf62, DNAJA4, APBA1, CDC45, CACNA2D1,
CDCA8, TIMELESS, CRH, ECHDC3, TMPRSS5, TRIM5, SPTLC2, CRKL, PIMREG, PLK1, CENPN, HRAS, SAC3D1, PARL, LRRC75B, MBOAT7, MAN1A2, UNC119B, HSD17B11, DNM1, HERC3, ABCB9, ZNF226, PPARG, NSL1,
UNKL, PSG2, ARHGAP32, PAK1, CCKBR, CEP76, GPR85, POLR2J, TMEM123, GET1, CD5, LHX5, PSENEN, GOLT1B, PARP2, C1orf159, CHEK2, KLF3, SIL1, EXOSC2, RABL3, TMEM135, DPF3, SLC25A14, CD248,
RPS27, SLC37A4, MORF4L2, CDH8, CYBA, GAPVD1, SLC33A1, LOC79999, CAMK2B, C1orf174, LYPLA2P1, NABP2, ZNF16, CASP6, CYLC1, MPHOSPH9, CD69, SPCS1, KRT83, ZNF200, WWTR1, COPB2, MAGI1, SETD4, PHLPP2
